Organism: Homo sapiens
Source: Harmonizome dataset LINCS L1000 CMAP Signatures of Differentially Expressed Genes for Small Molecules
Set type: small molecule perturbation
Association: gene-small molecule associations by differential expression of gene following small molecule perturbation
Measurement: gene expression by L1000 assay

Increased expression (32):
KIAA0485, RGCC, GCLM, DPP4, FTH1, FABP4, GALNT12, TXNRD1, CAMK2N1, FGG, RRAS2, HMOX1, DHRS3, DENND1B, MME, 1060P11.3, SPON2, AKR1C3, FBLN1, CDKN1A, CCND1, GDF15, AKR1C1, SPP1, GRB7,
SGK1, AKR1C2, HOXA5, CD93, NRCAM, SRGN, SMAD3

Decreased expression (29):
- CD24 (CD24 molecule)
- CNN1 (calponin 1)
- CNPY3 (canopy FGF signaling regulator 3)
- COCH (cochlin)
- CRIP1 (cysteine rich protein 1)
- DHCR7 (7-dehydrocholesterol reductase)
- E2F2 (E2F transcription factor 2)
- FDFT1 (farnesyl-diphosphate farnesyltransferase 1)
- IDI1 (isopentenyl-diphosphate delta isomerase 1)
- IFIT1 (interferon induced protein with tetratricopeptide repeats 1)
- INSIG1 (insulin induced gene 1)
- KDELR3 (KDEL endoplasmic reticulum protein retention receptor 3)
- KLF6 (KLF transcription factor 6)
- MGP (matrix Gla protein)
- MSMO1 (methylsterol monooxygenase 1)
- RCAN1 (regulator of calcineurin 1)
- RHOB (ras homolog family member B)
- RPS11 (ribosomal protein S11)
- SCD (stearoyl-CoA desaturase)
- SELENOW (selenoprotein W)
- SFN (stratifin)
- SLC25A14 (solute carrier family 25 member 14)
- SQLE (squalene epoxidase)
- STK26 (serine/threonine kinase 26)
- TACSTD2 (tumor associated calcium signal transducer 2)
- TESC (tescalcin)
- TNNT1 (troponin T1, slow skeletal type)
- VAMP8 (vesicle associated membrane protein 8)
- XBP1 (X-box binding protein 1)

Gene set: BRD-K64634304_Retinoic acid_HA1E_24.0_h_40.0_um
